# Trametinib (DMSO_SW 1271

Organism: Homo sapiens
Source: Harmonizome dataset Tahoe Therapeutics Tahoe 100M Perturbation Atlas
Set type: drug perturbation
Association: gene-drug perturbation associations by differential expression of gene following drug perturbation
Measurement: gene expression by RNA-seq

Trametinib (DMSO perturbation in SW 1271 cell line (Tahoe Therapeutics)

Increased expression (100):
TXNRD1, ZNF292, NAMPT, MBNL2, HSP90AA1, GBE1, NAP1L1, WAC, NUP58, PCBP2, APOLD1, HNRNPU, HNRNPA1, FXR1, SPTBN1, TRA2A, ANXA1, HILPDA, STAT1, NR1D2, ANLN, UBR5, DERA, ARRDC3, TFG,
TOP2A, HSPA5, SOD2, TNPO1, CHD1, EEF1A1, COLEC11, CEP250, HNRNPA2B1, CKAP2, HSPA9, PDPK1, HSP90AB1, KMT2E, IGFBP3, IARS1, SPAG9, LCORL, MARCHF6, PAPOLA, NUMA1, WDPCP, TPX2, LRRFIP2, SREK1,
QKI, NBAS, USP37, HNRNPH1, DEK, CENPF, CCNG2, PTBP2, APLP2, WSB1, ZNF451, CHD3, CUL4B, GFPT1, HNRNPH3, EIF4B, SQSTM1, PER1, PPP1CB, PRP4K, P4HA1, SET, OGA, NUP153, PABPC1,
BAZ2A, TRIO, PJA2, GALNT2, FAM13A, HACD3, XPO1, RAB6A, RHEB, PRELID2, ZC3H15, UBQLN1, MAP3K2, YWHAG, AP2B1, CKAP5, ANKRD37, TOP2B, SLMAP, RAB1A, UBA6, STAG2, BTAF1, AURKA, CDC27

Decreased expression (100):
- GAPDH (glyceraldehyde-3-phosphate dehydrogenase)
- VIM (vimentin)
- CD44 (CD44 molecule (IN blood group))
- FNDC3B (fibronectin type III domain containing 3B)
- TMSB10 (thymosin beta 10)
- PALM2AKAP2 (PALM2 and AKAP2 fusion)
- PITPNC1 (phosphatidylinositol transfer protein cytoplasmic 1)
- HMGA2 (high mobility group AT-hook 2)
- UACA (uveal autoantigen with coiled-coil domains and ankyrin repeats)
- ITGA2 (integrin subunit alpha 2)
- MACF1 (microtubule actin crosslinking factor 1)
- OSMR (oncostatin M receptor)
- THSD4 (thrombospondin type 1 domain containing 4)
- LDHA (lactate dehydrogenase A)
- FMNL2 (formin like 2)
- ANGPTL4 (angiopoietin like 4)
- CALM1 (calmodulin 1)
- PHLDB2 (pleckstrin homology like domain family B member 2)
- TM4SF1 (transmembrane 4 L six family member 1)
- AKAP12 (A-kinase anchoring protein 12)
- ZSWIM6 (zinc finger SWIM-type containing 6)
- SMURF2 (SMAD specific E3 ubiquitin protein ligase 2)
- TBC1D8 (TBC1 domain family member 8)
- MAPKAP1 (MAPK associated protein 1)
- LOC112694756 (uncharaterized LOC112694756)
- SEMA3A (semaphorin 3A)
- NF1 (neurofibromin 1)
- BASP1 (brain abundant membrane attached signal protein 1)
- ERC2 (ELKS/RAB6-interacting/CAST family member 2)
- NT5E (5'-nucleotidase ecto)
- ATM (ATM serine/threonine kinase)
- SRGAP1 (SLIT-ROBO Rho GTPase activating protein 1)
- PPFIBP1 (PPFIB scaffold protein 1)
- MT2A (metallothionein 2A)
- FMN1 (formin 1)
- FLNB (filamin B)
- NCEH1 (neutral cholesterol ester hydrolase 1)
- AKAP13 (A-kinase anchoring protein 13)
- ZBTB20 (zinc finger and BTB domain containing 20)
- POTEF (POTE ankyrin domain family member F)
- VCL (vinculin)
- MBNL1 (muscleblind like splicing regulator 1)
- SH3KBP1 (SH3 domain containing kinase binding protein 1)
- IGF2BP3 (insulin like growth factor 2 mRNA binding protein 3)
- DOCK4 (dedicator of cytokinesis 4)
- ZC3HAV1 (zinc finger CCCH-type containing, antiviral 1)
- PBX3 (PBX homeobox 3)
- EGR1 (early growth response 1)
- SLC38A2 (solute carrier family 38 member 2)
- NAV3 (neuron navigator 3)
- ACER3 (alkaline ceramidase 3)
- EXT1 (exostosin glycosyltransferase 1)
- IMMP2L (inner mitochondrial membrane peptidase subunit 2)
- PKM (pyruvate kinase M1/2)
- HDAC9 (histone deacetylase 9)
- ERRFI1 (ERBB receptor feedback inhibitor 1)
- TAS2R14 (taste 2 receptor member 14)
- SVIL (supervillin)
- ASPH (aspartate beta-hydroxylase)
- TGFBR2 (transforming growth factor beta receptor 2)
- IL1RAP (interleukin 1 receptor accessory protein)
- NALCN (sodium leak channel, non-selective)
- MCL1 (MCL1 apoptosis regulator, BCL2 family member)
- EFNA5 (ephrin A5)
- CDCP1 (CUB domain containing protein 1)
- WWTR1 (WW domain containing transcription regulator 1)
- RAI14 (retinoic acid induced 14)
- SDC4 (syndecan 4)
- ACTG1 (actin gamma 1)
- NPAS2 (neuronal PAS domain protein 2)
- BPTF (bromodomain PHD finger transcription factor)
- BTG1 (BTG anti-proliferation factor 1)
- SERPINE2 (serpin family E member 2)
- BIRC3 (baculoviral IAP repeat containing 3)
- ERBIN (erbb2 interacting protein)
- TANC2 (tetratricopeptide repeat, ankyrin repeat and coiled-coil containing 2)
- ASAP1 (ArfGAP with SH3 domain, ankyrin repeat and PH domain 1)
- BCAR3 (BCAR3 adaptor protein, NSP family member)
- IGF2 (insulin like growth factor 2)
- MCTP1 (multiple C2 and transmembrane domain containing 1)
- SDCCAG8 (SHH signaling and ciliogenesis regulator SDCCAG8)
- AHNAK (AHNAK nucleoprotein)
- SASH1 (SAM and SH3 domain containing 1)
- DPYD (dihydropyrimidine dehydrogenase)
- BIRC6 (baculoviral IAP repeat containing 6)
- NEDD4L (NEDD4 like E3 ubiquitin protein ligase)
- PLEK2 (pleckstrin 2)
- ARHGEF28 (Rho guanine nucleotide exchange factor 28)
- PRG2 (proteoglycan 2, pro eosinophil major basic protein)
- ABL2 (ABL proto-oncogene 2, non-receptor tyrosine kinase)
- DNER (delta/notch like EGF repeat containing)
- ITGB1 (integrin subunit beta 1)
- PRSS23 (serine protease 23)
- SLC25A37 (solute carrier family 25 member 37)
- AGAP1 (ArfGAP with GTPase domain, ankyrin repeat and PH domain 1)
- CRIM1 (cysteine rich transmembrane BMP regulator 1)
- CDH4 (cadherin 4)
- ATG7 (autophagy related 7)
- GPATCH2L (G-patch domain containing 2 like)
- SIPA1L3 (signal induced proliferation associated 1 like 3)
